Organism: Homo sapiens
Source: Harmonizome dataset LINCS L1000 CMAP Chemical Perturbation Consensus Signatures
Set type: small molecule perturbation
Association: gene-small molecule associations by differential expression of gene following small molecule perturbation
Measurement: gene expression by L1000 assay

Increased expression (202):
HS2ST1, PCSK5, GAA, PIM1, ABL2, FILIP1L, SYNE2, CCL2, EFNA1, GCC2, GOLGB1, GUSB, TNXB, PELI1, RAB3GAP1, KCTD9, ARID5B, GARS1, LAMA2, ZNF654, ZDHHC17, PER2, AACS, SEL1L, ADAMTS9,
PKNOX2, LIMS1, SECISBP2L, AHI1, KLK13, TRIB1, HIVEP1, CCDC93, SFRP5, MATN2, OPRPN, PTHLH, TDG, ANGPTL4, ZNF212, FOXJ3, SLC6A2, PTBP2, ZC3H11A, RYBP, LRP4, NRIP1, BLVRA, YTHDC2, NPTX2,
CRYBG3, TMED5, MYO9A, INHBE, MARK3, OR1G1, ALLC, ZFAND6, ITGA9, BNIP3L, TMX4, TMEM39A, CRAT, EP300, ITIH5, CD36, NR1H4, GFPT2, SNX29P2, ANXA13, DDX5, ATP2B1, PFKFB3, FEM1C, PRSS16,
LTB4R, CTSL, IL1R2, EIF4A3, MCL1, LRRC49, MMP26, ENPP2, NOVA1, NAP1L1, WWOX, CX3CL1, GAD1, ARL14, VPS4B, PRDM4, CIB2, SI, PTPRH, SNX19, NCALD, SLC30A1, PLAGL1, CCDC47, ABCA8,
LDLR, RNMT, GOLPH3, MAGEA1, KRT9, CD209, MMP19, LAMA3, C1QL1, GAS7, ADCY1, SEZ6L2, SERPINA6, GPC3, OS9, SLC19A2, SERINC5, CRLF3, EIF1, NR5A2, LRRC36, EIF4A2, DYNC1LI1, CSNK1E, CD3E,
PLCXD1, MAFF, TRIM9, CLCN3, APOD, CFDP1, GARRE1, TAX1BP1, TREML2, PTPRZ1, SLC33A1, LIF, TBC1D15, ATF3, KCNK10, WDTC1, LTBP4, USP6NL, TUG1, PROX1, COL9A1, HNRNPDL, YY1AP1, BRAP, ANGPT2,
PRKAR1A, BSDC1, CYP2C18, PCBD1, OR1E1, CRYBB1, ENDOU, TPP1, EGR3, RAB5A, CTSF, SLIT1, ERP29, OXSR1, KDM7A, ATP9B, B4GALT4, KDM3A, PDHA2, PDZRN3, BACH1, RNF24, GOSR1, WNT11, HBEGF,
RORB, TTC19, OR11A1, CSGALNACT2, STX18, ANXA9, SRSF5, ADGRG1, YIPF6, ZNF140, ATF5, WLS, TRIM33, PRRC2C, GATA4, TMBIM6, CAMSAP2, TPR, SNX10, TUBA3D, MAN2B1, QSOX1, SMCP, NGLY1, QKI,
MMP16, LYVE1

Decreased expression (212):
CBR1 TMEM209 BCS1L XAF1 PSRC1 ANAPC15 KIT NCAPD2 C8orf44 HMGB1 GATA2 TRMT112 PPID GM2A RUVBL2 RFC2 STK16 CD48 PIK3R1 PERP IFIT3 UBAC1 ASMTL CYP2R1 HOXC10
RRAGA ESRP2 LPAR3 MRPL44 CAPN1 MALT1 CHRNB1 DNAAF5 MRPS34 DCAKD EIF3I NOP10 AKR1B1 CSNK1A1 ALKBH4 RIC8A RSL1D1 HSP90B2P RUNX2 NOC2L STK25 NTHL1 TIMM50 ALDH1L1 ITGB5
APOBEC3G CCNB1IP1 BRD3 STOML2 UQCC1 ICAM3 COPS7B MRPL57 IFIT1 FBXL2 ATG7 RSAD2 IGF2BP1 PPP2R2D COPS2 FTL NQO1 ZNRD2 AKAP5 GADD45GIP1 CYBA CEACAM6 UCP3 ST6GALNAC2 THAP4
TIMM10 CUTC PYCARD POLE3 SEMA3F ALDH3A2 CRLF1 OSM SUGCT ADARB1 RBKS ARHGEF17 ADCY8 SMU1 CSTA MTAP CYP27A1 ZNF22 GTF2I DIPK1A MMACHC AKT2 BANF1 LYN ISG20L2
LDAF1 SMAD7 FAT2 POLR2L ATF7 NDUFA7 NT5C3A TSPAN12 IFIT2 STX17 TRIM13 PFN2 SLC37A4 NELFCD PSMA7 PRSS23 ACP6 SRRM1 JCAD CDK6 FBXL18 GTF2IRD1 C19orf53 LSM12 IFIT5
C2CD2 EIF2S3 CNOT7 CYC1 MRPL11 PAFAH1B2 MRPL23 UCHL1 GPX1 HACD3 PPP1R14B DFFA ITGB2 ARPC1A ID3 SNRPD2 P2RY10 IFT88 CD207 NDC1 CCDC85B TRIM48 IFIH1 MTPAP ATP5PO
RAB3D GALNT14 RTP4 PAX8 TBC1D1 LRRC14 ALPK3 SNRNP25 MCF2L CLUH PPP4R3A OAS2 SSR3 CIAO1 TRIM16 LINC00339 TUBA4B CROT DNAAF2 PARP8 MSH2 LY86 ZFTRAF1 BFAR MYO1B
TNF TSPOAP1 NDUFS8 TBC1D22B ABCB6 NUP155 TRPM2 OGFRL1 ANAPC1 POMGNT1 EPHA4 NHP2 DNAH7 ST3GAL5 TNS4 ENTPD2 IRF6 MSH3 EDF1 ANP32A UBE2G2 PAM16 TIAL1 GSTP1 VPS51
GAMT PTGES DENND1A ENTR1 FEV TZMP1 PIGQ MTA2 GCLM PEX6 LIAS TFAM

Gene list: BRD-K49208610
